Gene list: IGFBP2
Species: Homo sapiens
Database: Harmonizome dataset LINCS L1000 CMAP CRISPR Knockout Consensus Signatures
Description: insulin-like growth factor binding protein 2, 36kDa.  (NCBI Entrez Gene Database, 3485)
Link: https://ncbi.nlm.nih.gov/gene/3485
Set type: gene perturbation
Association: gene-gene associations by differential expression of gene A following perturbation of gene B
Measurement: gene expression by L1000 assay

Increased expression (249):
RPS4Y1, ATF3, EIF1AY, CXCL10, KDM5D, HLA-DQA1, MCOLN1, TPSAB1, IFI44L, CCNA2, IFI27, PAK1, CCN3, COL5A2, CMAHP, CEACAM6, ASPN, CRISPLD2, LRRC15, SERPINB2, GPR65, SYNE3, SFRP4, LTF, IFIT1,
MXRA5, TMEM176B, RARRES2, ASNS, ASS1, CNPY3, FST, TMEM267, DDIT3, TNFAIP6, INHBA, BAG2, ASPA, SPARCL1, SYBU, SELENOP, VCAM1, KRT19, PRKAR2B, GZMA, FBLN1, CDH1, HNMT, COL11A1, RSAD2,
JCHAIN, IFITM1, ALDH3A2, COL15A1, CXCL13, RNF5, CFB, PSMD10, IFITM2, PLAAT4, WASHC4, DDX3Y, PLVAP, H2AC6, DCN, ENPP2, TMEM230, CPB1, ECM2, MGST3, RGL1, FRS2, APOBEC3B, STEAP1, IFI44,
LDB2, NR4A1, CHEK2, AEBP1, RNF167, DAZAP2, BTG3, CCL4, C1S, GZMK, AAMDC, LPAR6, SERPING1, FKBP11, TSPAN13, PTN, SPTSSA, HLA-DPA1, GPC4, CD8A, RHOB, EPHX1, FAM110B, PLPP1, MMP10,
TMEM176A, CAMK2N1, SYNGR3, XCL1, SMPDL3A, CCL5, VAMP5, EVI2A, AKAP8, OAS1, SLIT2, GZMB, IDO1, IL2RB, BPGM, PELI2, CPA3, CCL8, NAMPT, LRRC17, SIRT3, ISG15, PLAU, STK26, CGRRF1,
HCRTR1, ADIRF, NIBAN1, GEM, ENPP4, CTSK, CXCL11, EGFL6, UAP1, ALOX5, MYL12B, PLAAT3, SERPINF1, TNFSF10, OLFML2B, GTF2A2, DDA1, SLC2A3, BSG, COMP, CXCL9, SPON1, RADX, VAMP7, PRF1,
MERTK, NR0B1, BLTP3B, NCKAP1L, DNAJB9, ISCU, TKTL1, S100A4, RCAN2, THBS1, MED21, TIMP3, FRZB, VTCN1, GBP1, H2BC5, CHKB, MRS2, HERPUD1, OLR1, FCGR2A, PEX19, TCF7L2, TAX1BP3, ATP6V1C1,
FCGRT, NCF4, RCBTB2, PPARG, SLC19A2, PAIP1, BRIX1, EGR1, CD69, BMP2, CLEC2B, TSPAN4, HTR2B, FCGR2B, CDH6, C1QA, MIR22HG, CDCA4, TNFSF4, PTH2R, CEACAM1, CCN2, SDHAF3, LUM, ARHGEF6,
RTP4, USP9Y, EVI5, FZD5, CD52, GTF2B, SGCB, COL14A1, ARPC5, PER3, SHTN1, STAB1, CLDN1, C2, PDHX, MMP11, SAR1B, TMEM126B, EIF5, GPR171, YEATS4, LGALS3, CCL2, TANK, CYP26B1,
FBXO3, FZD7, MX1, IKZF1, FASTKD3, GGH, IL7R, FGF13, CKS1B, CCND2, BIN2, TTTY15, BPHL, SATB2, HSPB8, RCHY1, EAPP, LTBP1, NEK3, CLIC4, HSPBAP1, CD99, NINJ2, SELENBP1

Decreased expression (250):
ALCAM, TFF1, XIC, MMP7, ACAT2, KANK1, CA12, LSM5, SMC1A, NPIPB3, EEF1A2, GOLGA8A, KCNN4, FBP1, SFRP1, MGLL, IMPDH2, QPCT, IGFBP2, SCG5, CPE, CPS1, FABP4, CA2, RNASET2,
MAP7, RRAGA, SNCA, CD40, CHI3L1, UCP2, TPBG, DENND4C, ABLIM1, WIF1, SYNM, NAV2, LMO2, PFKP, MT1X, AMIGO2, SLC38A1, LONP2, NR3C1, F3, MT1H, TIMM22, MT1E, PRKCA, CRK,
SERPINB5, TLE4, LOXL2, IDH2, BCL2A1, PLIN2, PCDH9, DDR2, LRP8, COL9A3, SCD, LITAF, USP7, LSS, LY75, NTRK2, EPRS1, JPT2, MYBPC1, ELAPOR1, GBE1, MATN2, SUCLG2, NOTCH2NLA, MAP3K5,
VOPP1, CDC20, MRC2, ADAT1, BEX3, JADE1, ZNF185, TFPI2, CD200, CUX1, ITPKB, TGFBI, DLK1, MYBL1, CHST2, ZNF160, ANO10, GREB1, TCF7, MT1HL1, SH2B2, FHL1, TWF2, GRAMD2B, SLC7A1,
TSPAN5, ALDH7A1, CSK, OXTR, RRS1, KCTD12, ZNF721, SRC, ACTN1, NFIB, CDH2, PODXL, GSDME, AQP1, ITGA3, ADGRE5, ATP8B1, PFKFB3, GPM6A, MYH10, MACF1, PRR11, JMJD6, CLTB, ZDHHC6,
PTPRE, DNM1, PDZK1IP1, RASSF2, TESC, KIF3B, GUSBP3, TRIM29, SQLE, PLIN3, ZKSCAN1, PYGB, VNN1, AKR1B10, BLTP2, MT1G, RELN, MBD1, HIRA, VPS51, IGSF3, ESR1, SPINK2, HOMER1, SPRY2,
SRGN, DEFA5, TXLNA, KDM3A, MT1F, FSCN1, SLC6A14, TPM2, ZIC1, ACSL1, GALNT10, GRIA2, TSLIG3A, MT2A, SLC39A6, TEX10, EDN3, KMT2A, RUFY3, LRP4, ST3GAL5, KRT2, HACD2, TRIM44, GAPDH,
NCAM1, RASA4, USP4, ACTC1, MLXIP, ADARB1, NPAS2, HIVEP2, TARP, P4HB, CTSG, PDLIM4, PHACTR4, SH3BGRL, SLC2A1, APPBP2, ZYX, KLK6, HAUS2, PLK1, OBSL1, RAB3B, FASN, MBOAT2, GNAI2,
FCGBP, LGALS1, NT5E, BHLHE41, BLNK, APOH, SPOCK1, FLNC, LMNB1, FKBP10, HBD, PDLIM5, FKBP5, DKK1, LYZ, NPEPL1, DOCK9, PTGS2, MAP7D1, APOD, IFRD2, FBXW12, DDX3X, TNNT1, KAT6B,
CREB3L2, ERAP2, MTCL2, FBL, TCAF1, MBOAT7, DUOX2, DIP2A, ZNF652, HACD1, TUFM, LORICRIN, SLC75A1, TOP2B, CBFA2T3, NISCH, SOBP, RRM1, ABCC1, NTS, ACTG2, PDXDC1, MRTFB, DEFA6, DGKZ
